Set: CPC006 MDST8 6H-b675700.cdx-0.04
Species: Homo sapiens
Database: Enrichr library LINCS L1000 Chem Pert
Set type: genes differentially expressed after treatment with a drug or compound
Resource: https://clue.io/

Up-regulated or higher (94):
AAMDC, ADD3, ADH5, AGER, AKAP13, AKAP8L, ANP32A, AP2S1, ASRGL1, ATP6V0A1, AURKA, BRD3OS, BSPRY, BTD, BTF3P11, C5, CAB39, CCL25, CDHR1, CEP76, CILP, CMAS, CNTN1, COPS7A, COPS8,
CPD, CTAGE1, CTBP2, DICER1, DNAJB4, DTL, DVL1, EHD4, ERLIN1, FAM234B, FNBP1, GK2, GRID2, HAX1, HBB, HBS1L, HMOX1, HSP90B1, HSPH1, IGHM, IPPK, IRS4, ITCH, JMJD7, KCND3,
KDM4A, KRT12, KRT13, KRT84, LGMN, MARS1, MELK, MNAT1, MPC2, MPP3, MVB12B, NR0B1, NR0B2, NR4A2, NREP, OAS2, OGFOD1, OGT, PAX4, PCNA, PHGDH, PKP3, PLCE1, PLXNB2, PRDM2,
PRDM4, PSIP1, PTK2B, PTMA, PTPRC, RBM15B, RFC5, RITA1, SLC27A3, SQOR, TADA3, TOX4, TRIM13, UBE3B, UBQLN2, WASHC3, WDR7, ZNF33B, ZNF586

Down-regulated or lower (80):
- EHMT1 (euchromatic histone lysine methyltransferase 1)
- ALPL (alkaline phosphatase, biomineralization associated)
- CIB2 (calcium and integrin binding family member 2)
- CCL5 (C-C motif chemokine ligand 5)
- CNOT4 (CCR4-NOT transcription complex subunit 4)
- PRKACB (protein kinase cAMP-activated catalytic subunit beta)
- PRKACA (protein kinase cAMP-activated catalytic subunit alpha)
- FTSJ1 (FtsJ RNA 2'-O-methyltransferase 1)
- CSH1 (chorionic somatomammotropin hormone 1)
- DOCK5 (dedicator of cytokinesis 5)
- PARP2 (poly(ADP-ribose) polymerase 2)
- TOR1A (torsin family 1 member A)
- CD46 (CD46 molecule)
- ABLIM1 (actin binding LIM protein 1)
- ITIH4 (inter-alpha-trypsin inhibitor heavy chain 4)
- FMO2 (flavin containing dimethylaniline monoxygenase 2)
- ATF1 (activating transcription factor 1)
- ARFIP1 (ARF interacting protein 1)
- HCN2 (hyperpolarization activated cyclic nucleotide gated potassium and sodium channel 2)
- HSD17B12 (hydroxysteroid 17-beta dehydrogenase 12)
- PSMG1 (proteasome assembly chaperone 1)
- CPNE6 (copine 6)
- ANGPT2 (angiopoietin 2)
- FKBP4 (FKBP prolyl isomerase 4)
- AIMP2 (aminoacyl tRNA synthetase complex interacting multifunctional protein 2)
- RPS6KA1 (ribosomal protein S6 kinase A1)
- COPB2 (coat protein complex I subunit beta 2)
- BMP10 (bone morphogenetic protein 10)
- IPO13 (importin 13)
- CPN2 (carboxypeptidase N subunit 2)
- GP2 (glycoprotein 2)
- ATP12A (ATPase H+/K+ transporting non-gastric alpha2 subunit)
- EID1 (EP300 interacting inhibitor of differentiation 1)
- PIK3R3 (phosphoinositide-3-kinase regulatory subunit 3)
- DAXX (death domain associated protein)
- CRYZ (crystallin zeta)
- BLMH (bleomycin hydrolase)
- CAPNS1 (calpain small subunit 1)
- TXNL4B (thioredoxin like 4B)
- GTF2A1 (general transcription factor IIA subunit 1)
- AQP1 (aquaporin 1 (Colton blood group))
- ATP13A3 (ATPase 13A3)
- ATXN7L1 (ataxin 7 like 1)
- BABAM2 (BRISC and BRCA1 A complex member 2)
- NALF2 (NALCN channel auxiliary factor 2)
- CAPN6 (calpain 6)
- FAM149B1 (family with sequence similarity 149 member B1)
- BMP7 (bone morphogenetic protein 7)
- CLDN15 (claudin 15)
- GPATCH8 (G-patch domain containing 8)
- ATP9A (ATPase phospholipid transporting 9A)
- H4C4 (H4 clustered histone 4)
- ACAA2 (acetyl-CoA acyltransferase 2)
- POP4 (POP4 ribonuclease P/MRP subunit)
- P2RY14 (purinergic receptor P2Y14)
- FOXG1 (forkhead box G1)
- SESN1 (sestrin 1)
- DIPK2B (divergent protein kinase domain 2B)
- BHLHE40 (basic helix-loop-helix family member e40)
- CACNB1 (calcium voltage-gated channel auxiliary subunit beta 1)
- RUVBL1 (RuvB like AAA ATPase 1)
- RBCK1 (RANBP2-type and C3HC4-type zinc finger containing 1)
- JMJD6 (jumonji domain containing 6, arginine demethylase and lysine hydroxylase)
- SPAG7 (sperm associated antigen 7)
- ESRRA (estrogen related receptor alpha)
- CCN2 (cellular communication network factor 2)
- ELOVL6 (ELOVL fatty acid elongase 6)
- CAPRIN1 (cell cycle associated protein 1)
- ARID3B (AT-rich interaction domain 3B)
- COLGALT2 (collagen beta(1-O)galactosyltransferase 2)
- STAT5B (signal transducer and activator of transcription 5B)
- APOE (apolipoprotein E)
- PTGS1 (prostaglandin-endoperoxide synthase 1)
- KIF14 (kinesin family member 14)
- FAM153A (family with sequence similarity 153 member A)
- GNL3L (G protein nucleolar 3 like)
- HNRNPH3 (heterogeneous nuclear ribonucleoprotein H3)
- C1orf35 (chromosome 1 open reading frame 35)
- EGFR (epidermal growth factor receptor)
- MAPKBP1 (mitogen-activated protein kinase binding protein 1)
